Organism: Mus musculus
Source: Enrichr library RNAseq Automatic GEO Signatures Mouse
Set type: genes differentially expressed between conditions of a GEO RNA-seq study

Up-regulated or higher (250):
3110021N24RIK, 3110053B16Rik, Grp, 5730507C01Rik, 9030624G23Rik, Actr3-ps, Adamts2, Adamts8, Adgra2, AI467606, Aldh1a2, Aldh1a3, Alx3, Alx4, Amd2, Amz1, Angptl2, Apln, Apoc4, Apol8, Arhgap22, Arhgap28, Arhgef16, Armc7, Arpc1b,
Axin2, B4galnt3, BC048403, Bcl2l11, Bcl6, Bgn, Bhlhe40, Bicc1, Bmp2, Bmp5, Bmp7, Ca13, Ccl21d, Ccn2, Ch25h, Cldn11, Clec14a, Cmtm7, Cntn3, Col8a2, Colec12, Cped1, Creb3l3, Csgalnact1, Ctsk,
Cxcl12, Cxcr2, Cyp1b1, Cyp26a1, Dcn, Dennd3, Dhh, Dkk3, Dmgdh, Dram1, Echdc2, Elf4, Ell2, Emid1, Emilin1, Emx1, Enpp1, Hlf, Nbl1, Epha2, Ephb3, Erh, Exph5, Fam171b, Fbl-ps2,
Fhl2, Foxb2, Foxc1, Foxl2, Frzb, Fst, Gal3st1, Gapdhrt, Gjb2, Gjb6, Gje1, Gm10075, Gm10171, Gm10359, Gm10481, Gm11225, Gm11652, Gm11953, Gm12033, Gm12222, Gm12671, Gm12791, Gm13292, Gm13841, Gm13981,
Gm14046, Gm14416, Gm15599, Gm16459, Gm20422, GM20425, Gm20472, Gm20474, GM20499, Gm20547, Gm20695, Gm2423, Gm28557, Gm28778, Gm3317, Gm37240, Gm43471, Gm4691, Gm4724, Gm5575, Gm5620, Gm5784, Gm5814, Gm5869, Gm6139,
Gm6565, Gm6682, Gm8172, Gm8210, Gm9027, Gm9285, Gm9728, Gmfg, Gpat3, Gvin1, Gxylt2, H2-T7, H2ac6, H2af-ps2, Hmgb1, Hmgn2-ps, Hs3st2, Igf2, Igfbp6, Il10ra, Itgb4, Itih2, Kcnj13, Kcnk3, Kcns3,
Khdrbs3, Kl, Kremen1, L3mbtl4, Lars2, Lhx2, Lox, Loxl4, Lpar1, Lrg1, Mgp, Mlxipl, Mstn, Msx1, mt-Atp8, Myef2l, Myo1c, Myzap, Ndufb6, Nfic, Nr1d2, Nudt4, Nxph3, Odad4, Olfml1,
Olfml2a, Omp, Osr2, Pabpc1l2b, Pcolce, Per2, Pgam1-ps2, Pheta2, Pin4-ps, Plvap, Pmepa1, Podn, Prdm8, Psg23, Rab43, Rassf8, Rbx1-ps, Rgs9bp, RP23-115C10.2, RP23-220F20.2, Rpl15-ps2, Rpl17, Rpl22-ps1, Rpl30-ps9, Rpl35,
Rps12-ps3, Rps13-ps4, Rps15a-ps5, Rps19, Rps27a-ps2, Rps3a2, Rps3a3, Rras2, Scarf2, Selenop, Semp2l1, Sla, Serpinf1, Slc16a10, Slc16a9, Slc17a7, Slc22a2, Slc22a6, Slc25a20, Slc38a4, Slc43a2, Slc52a3, Sowahb, Spsb1, Stat3,
Syde2, Tbc1d2, Tbx18, Tcirg1, Tes, Tmem119, Tmem200c, Tmem63a, Tmem64, Tmprss11b, Tmsb15b1, Tnfrsf12a, Trabd2b, Trh, Ube2ql1, Vamp5, Vgll3, Vstm4, Wnt5b, Wscd2, Zbtb16, Zfp772, Zfp781b, Zfp92, Zswim3

Down-regulated or lower (250):
Sowaha, Rpl7-ps8, Snx31, Cbx3-ps6, Rps13-ps2, Pdyn, Gm9892, Mei4, Lbx1, Hfm1, Kcnh4, Top2a, Slc23a4, Slc10a4, Mthfd1l, Ap3s1-ps2, Erdr1x, St18, Nrk, Gm28539, Ncoa4-ps, Cd4, Gm10250, Zfp534, Sgpp2,
Gm13378, Oprk1, Penk, Sv2c, Snhg11, Trim66, Mis18bp1, Gm36985, Cdc34b, Gm10335, Cnpy1, Iigp1c, Irx1, Gm6136, Gm6451, Mmel1, Kctd8, Gm45062, Rpl17-ps5, Rpl9-ps7, Stag3, CCL21C, Gm14585, Wnt1, Zfhx3,
4930521O11Rik, Itpa-ps1, Tmem275, Gm12435, Gm8730, Slc18a3, Gtf2i, Gm7331, Eif4a3l1, Dgkk, Ucma, Rplp1rt, GM11518, Gm4204, Cacna2d2, Gm10923, Ebf1, Gm12669, Ttll2, Slc18a2, Fgf3, Gm13835, Slc5a7, Akap5, Nmnat3,
Erich3, Slc32a1, GM21987, Adora2a, Strip2, Calb1, Adra2b, Cdca2, Nova1, Esrrg, Shmt2, Meis1, Cacna2d3, Gm15560, Isl1, Capn11, Dpf3, Zfp521, Six3, Col25a1, Mndal, Sp100, Chrna3, Chrdl2, Rad54l,
Slc44a5, Lamc2, Ifi203, Gm3095, Pcdhgc5, Gm12418, Trhr2, Pvalb, Rps15a-ps7, Cars1, Stat1, Arhgef33, Gm20481, Kndc1, Gm6900, Pate9, A730018C14Rik, Lrguk, Fndc1, Gm14681, Tac1, Gpr149, Slc7a3, Gm5110, Gm10297,
Stk26, Cxcl14, Kif23, Trhr, Gm6204, Gm10232, GM21958, Nlrc5, Pgk1-rs7, Aire, Chd7, Oasl2, Gpr83, Lypd1, Ddx60, Cenpe, Myo15b, Mplkipl1, Hmgb1-ps2, H3f3a-ps2, Barhl1, Arg1, Ntrk1, Adrm1b, Gm8209,
Gm8606, Oas1d, Gm5537, Rps6-ps3, Gm4735, Gm20657, Bub1b, Myo3b, Gm6085, Kifc1, GM20726, Gbx2, Brs3, Gm15501, Oxt, Asns, Pax2, Eif3s6-ps4, Ncapd2, Pde1c, Kansl2-ps, Aldh18a1, Rxrg, Gm7803, Ect2,
Ankrd63, Gm8752, Rarb, Gm43302, Rpl31-ps12, Ndufa11b, Sp6, Tcfl5, Tacr1, Slc27a2, Gm3724, Gm16525, Nherf4, Ttc6, Gpr88, Adcy7, Ubap1l, Gm21596, Spag5, Mab21l2, Vwf, Drd2, Trpc2, Rps15a-ps6, Slc6a5,
Fat2, Crabp1, Pbx3, Grik4, Trank1, Rps27a-ps3, Gm8355, Pde7b, Ngef, Gm10132, Htr1b, Wnt2, Aars1, Gm8121, Slc35d3, Chrnb4, Smc4, Lars1, Ptprm, Gm5913, Nefm, Kif11, Retnla, Slc6a9, Cyp26b1,
Recql5, Gm14519, Gm10273, Trpc3, Ecel1, Gm28661, Tunar, Rpl17-ps8, Mrpl35, Dcdc2c, Dynlt5, Cftr, Pnmt, Gm3173, Dach1, Nalcn, Gm10110, Dsg1c, Rtl1, Gm19353, Gldn, Sspo, Gm14411, Nefl, Scube2

Set: Williams Rescuable Remyelinating P1 GSE128838 1
Study: GSE128838
